# Ephb1 Stat3 Als Mm GSE102903 1

Organism: Mus musculus
Source: Enrichr library RNAseq Automatic GEO Signatures Mouse
Set type: genes differentially expressed between conditions of a GEO RNA-seq study

Up-regulated or higher (250):
Itga7, Col12a1, Actn1, Gbp2, Gm14608, Ksr1, Ptx3, Astn2, Efhd2, Hspg2, Fam72a, Ier3, Dusp1, Csf1, Ptchd1, Akap12, Atf3, Icam1, Nav2, Nes, Ildr2, Nfkbiz, Irs2, Csmd2, Cdsn,
Junb, Gm16464, Sorcs1, Septin9, Myo1d, Slc43a3, Rgs16, Tnc, Trim46, Rnd1, Cgnl1, Ctps1, Sap18, Asap3, Atxn2l, Pcdhb17, Cp, H2-K1, Spred2, Dysf, Flnc, Id3, Obsl1, H6pd, Fosl2,
Gm38356, Lama5, Adamts14, Vgll3, Tnfaip3, Flvcr1, Pprc1, Insr, Grik3, Tagln2, Vcam1, Nhs, Agfg1, Idh2, Rpl17-ps9, Ccn3, Fscn1, Mmp3, Foxc1, Foxg1, Cep170b, Zc3h3, Adgrg6, Gm37981, Cyp1b1,
Psmb10, Mctp1, Adcy5, Gadd45g, Ahnak2, Rtn4rl2, Lrig1, Iffo2, Dgkg, Podn, Nrcam, Epha2, Srgap2, Sytl2, Pabpc1, Tcf7, Hipk3, H2-Q4, Bhlhe40, Map3k8, Tnfrsf1a, Tuba1a, Arid5a, Spred3, Mta1,
Gbp5, Relb, Cd44, Celf5, Cdk16, Ier5l, Scn5a, Adamts5, Adamts1, Ccn1, Adam12, Zfp36l1, Nfkbie, Mcam, Jun, Slc16a2, Rgs20, Dpysl3, Rgl1, Mvp, Rnps1-ps, Slc39a14, Pappa, Cemip, Nectin1, Myd88,
Hk2, Tubb6, Hspb8, Pakap, Tspan4, Rasl11a, Slc6a8, Rhobtb2, Socs3, Gap43, Ccdc85a, Tubb3, Szrd1, Stmn2, Col5a1, Gfra1, Thbs2, Grk2, Runx1, Crebzf, H2-K2, Slc41a2, Plxnd1, Pcbp3, Arsi,
Etv5, Niban2, Erf, Casq1, Tubb2b, Cdh22, Susd6, Ndst3, Slc22a4, Fos, Tead3, Dclk1, C3, Prmt1, Cltb, Fam43a, Krtap3-3, Steap4, Nlgn2, Cic, Dll1, Rasgef1c, Tgm2, Map7d1, Rabggta,
Tuba8, Bcl6, Rasa3, Atp1b2, Rnf31, Tgif1, Cebpd, Pde4b, H2ac19, Kcna6, Etv6, Jph2, Lcn2, Nid2, Chst11, Irf1, Slc39a1-ps, Rhbdf1, Tmem38b, Gm13889, Sipa1, Slc7a8, H2-Q5, Plce1, Vim,
Osmr, Gm28035, Unc79, Dhrs1, Zfp281, Adamtsl4, Dst, Mprip, Ets1, S1pr3, Jag1, Clcf1, Samd4, Odc1, Rhbdf2, Plekha7, Shisa6, Foxp4, Smad3, Bnc2, Ifitm10, Il13ra1, Serpina3n, Gadd45a, Chl1,
Flot1, Sulf1, Ackr3, Gna14, Tubb5, Nfkbia, Nfkb2, Stat3, Sbno2, Trim8, Creb5, Cttn, Gm10241, A2m, Hgf, Met, Ngf, Smurf1, Rnf19b, Setbp1, Cebpb, Zfhx3, Abcb1b, Slc5a3

Down-regulated or lower (250):
Aass Acot2 Acsl3 Acsl6 Adipor2 Aff4 Amer1 Ank Anp32a Arhgap12 Arhgap5 Arl6ip1 Arrdc3 Atl1 Atp1b1 Atp2b4 Atp8a1 Atrx AW822252 B4galt6 Bcar3 Bsg Cadm1 Calb1 Capza2
Cbx5 Ccbe1 Ccdc34 Ccdc47 Ccdc50-ps Ccdc63 Ccdc88a Cdc50a Cdh2 Cenpc1 Cfap46 Chchd2l2 Chpt1 Clcn3 Ccr4 Cobll1 Comt Csnk2a1-ps3 Ctcfl Cxcr4 Derl2 Dgkb Dock10 Dock9 Dpysl2
Ednrb Emc3 Enpp2 Entrep1 Hlf Epha5 Exoc8 Fat1 Fat3 Ferry3 Fgf9 Fgfr2 Flrt1 Fmn2 Fn3krp Fndc5 Folh1 Fzd3 Fzd4 Galnt18 Gja1 Glns-ps1 Glul Gm10182 Gm10284
Gm10335 Gm10563 Gm12183 Gm12792 Gm14325 Gm14412 Gm14421 Gm14667 Gm14681 Gm18180 Gm19087 Gm21596 Gm3200 Gm3755 Gm42718 Gm4294 Gm4742 Gm4962 Gm5641 Gm6092 Gm7389 Gm9226 Gnaz Golim4 Gpm6a
Gpr12 Gpt2 Gpx8 Gria1 Grik2 Grin2a Grsf1 Gstp1 H1f0 H2bc15 Hadhb Hspa4 Ifit1 Ifngr2 Ift57 Igsf11 Iqgap2 Jakmip2 Kank4 Kcnj10 Kcnk2 Klhl32 Lama2 Laptm4a Lrch2
Lrp6 Lrrc8a Lsamp Macir Magi2 Magi3 Man2c1 Map2 Map3k1 Mat2a Mboat2 Mc1r Megf9 Mgat5 Mia2 Mmp16 Mtss1 Ndfip1 Nell2 Npffr1 Nsg2 Ntm Nucks1 Ogfrl1 Ogn
Omd Osbpl8 Paip1 Pak2 Pals1 Pals2 Pcmtd1 Pde6a Pde7b Pde8b Pdp1 Pecam1 Phex Phkg1 Pik3r3 Plau Pls3 Pnpt1 Pou1f1 Ppihl Ppt1 Prg4 Prune2 Psd2 Ptch1
Ptma Ptn Ptpra Ptprd Rab11fip4 Rcn2 Rdx Retreg1 Rgs3 Rhox8 Rnf13 Rorb RP23-296K6.1 Rpe65 Rpl17-ps8 Rpl30-ps10 Rps6ka5 Rtn3 Rtraf-ps Samtor Scaper Scd4 Sec62 Selenoi Sema6d
Serpine2 Sesn1 Shank1 Siglecg Sipa1l1 Slc2a1 Slc39a1 Slc39a12 Slc39a2 Slc6a1 Slx1b Smt3h2-ps4 Snx7 Sorl1 Spag9 Spc24 St8sia2 Stard7 Stox2 Stra8 Stx7 Synpo2 Sytl5 Tbata Tenm4
Tfdp2 Thbs1 Thoc2 Tmco1 Tmem106b Tmem47 Tmem87a Tmf1 Trip4 Tspan3 Tspan7 Tusc3 Txnip Usp17la Uty Vasn Vstm4 Wls Yipf4 Zfand5 Zfp457 Zfp600 Zfp62 Zfp808 Zfp97

Study: GSE102903
